# Salmonella Persisters Undermine Defences GSE104785 1

Organism: Mus musculus
Source: Enrichr library RNAseq Automatic GEO Signatures Mouse
Set type: genes differentially expressed between conditions of a GEO RNA-seq study

Up-regulated or higher (250):
4930529C04Rik, 9930111J21Rik1, Acnat1, Acp2, Aftph, Aim2, Akt3, Alpk1, Ankib1, Aoah, Ap3s1, Apba1, Apobec3, Arel1, Arid5a, Ascc3, Atp6v0a2, AW822252, Azi2, B4galt5, Basp1, BC028528, BC094916, Bcl3, Bloc1s6,
C1ra, C3, Calb1, Casp3, Casp4, Ccnd3, Ccr1, Cd164, Cd300lf, Cd47, Cd52, Cd86, Cemip2, Cep85l, Cept1, Cfap43, Chpt1, Clec4a1, Clec4a3, Cntrl, Coa5, Cp, Csf3r, Csrnp1, Ctcfl,
Ctsc, Cyria, Cyrib, Daam1, Dck, Dcp2, Ddx60, Dennd5b, Dennd6b, Dock4, Dram2, Dtx3l, Dusp1, Eif2ak2, Elf4, Ell2, Epsti1, Etnk1, Fcer1g, Fcgr2b, Fcgr4, Ferry3, Fhad1, Flnb, Fndc3a,
Fndc5, Frmd4a, Galnt17, Gbp9, Ggnbp2, Gm11225, Gm14584, Gm18801, Gm19087, Gm5431, Gm8113, Gm9443, Gnaz, Gng12, Gpd2, Gpr141, Gtf2a1, Gvin-ps2, Gvin1, Gvin2, Gvin4, H3f3b, Hat1, Hdac1-ps, Hif1a,
Hk3, Hnrnph2, Hp, I830077J02Rik, Ifi203, Ifi203-ps, Ifi204, Ifih1, Ifit1bl2, Ifngr2, Il15, Il15ra, Il18bp, Il4ra, Inpp1, Inpp5b, Iqcb1, Irf1, Isoc1, Itpr1, Jak2, Kat2b, Sco1, Klhl32, Lacc1,
Lamp2, Lgals8, Lgals9, Lims1, Lrrc8c, Ly6i, Lyn, Marchf1, Marchf5, Mc1r, Mid1, Mndal, Mocs2, Morc3, Ms4a4a, Ms4a6b, Ms4a6c, Myd88, N4bp1, Nab1, Nectin4, Nfia, Nfil3, Nfkbie, Nfxl1,
Npffr1, Oas1b, Oas2, Ogfrl1, Parp12, Pde6a, Pde7b, Pecam1, Peli1, Pfkfb3, Pgk1, Phyh, Pi4k2a, Pla2g7, Plcl2, Plekhf2, Plekhg1, Pnpt1, Pou2f2, Ppm1h, Ppp1r15b, Ppp2ca, Prkx, Prr15, Rab1a,
Ralgds, Rap1b, Rap2c, Rapgef2, Rbbp8, Rbpj, Resf1, Rgl1, Ric1, Rin2, Rnf114, Rnf19b, Rpl24, Rtp4, Samd9l, Sdhaf2, Setdb2, Sgcb, Sipa1l1, Sirpb1b, Sirpb1c, Sla2, Slc16a3, Slc25a12, Slfn10,
Slfn5, Slfn8, Slfn9, Slitrk2, Slx1b, Smg7, Snw1, Snx2, Sp100, Sp110, Sp140, Sppl2a, Spry2, Stat1, Stat3, Tagap, Tasl, Tax1bp1, Tdrd7, Themis2, Tiparp, Tlk2, Tlr1, Tlr7, Tma16,
Tmcc3, Tmem170b, Tmem243, Tmem268, Tmem67, Treml6, Trex1, Trim30a, Trim30d, Trip4, Ttc9c, Ubash3b, Ube2n-ps1, Usp25, Vmp1, Wdfy1, Wdr37, Xaf1, Xpo1, Ythdf1, Zcchc2, Zfp281, Zfp800, Zfp991, Zup1

Down-regulated or lower (250):
Abca2, Abcb4, Abcc3, Abtb1, Actn1, Adamts10, Adcy9, Adgrg3, Adss1, Agap1, Aldh2, Aldoc, Alg10, Amz1, Angptl2, Anln, Aplp2, Arap3, Arfgef3, Arhgap19, Arhgap22, Arhgap45, Arhgef1, Arl4c, Arvcf,
Aspm, Atp6v0d2, B4galt4, Bckdha, Birc5, Cacna1a, Calcoco1, Ccna2, Ccnb1, Ccnb2, Ccpg1, Cd109, Cd207, Cd300a, Cd9, Cd93, Cdc20, Cdc25b, Cdca7l, Cdkn2c, Cebpa, Cenpa, Cenpe, Cenpf, Cenpn,
Cep170b, Cep72, Cers5, Cgnl1, Chp2, Chst3, Ckap4, Ckb, Clspn, Cltb, Colec12, Cracr2b, Csad, Csnk1e, Cspg4, Cul7, Cxcr4, Daglb, Dapk1, Diaph3, Dnmbp, Dtx3, E2f2, Eeig1, Eif2ak4,
Enc1, Engase, Fads2, Fam120c, Fam13a, Fam234a, Fancd2, Fasn, Fat3, Fcgrt, Frat2, Fuca1, Galnt12, Gas6, Gcnt1, Gfra4, Glul, Gm38317, Gmpr, Gnb5, Gpd1l, Gpx1, Gsn, Gtf2i, H1f1,
H1f2, H1f3, H1f4, H1f5, H2ac11, H2az2, H3c10, H3c15, H3c6, H3c7, H3c8, H4c1, H4c11, H4c18, H4c8, Hexa, Hmces, Hmga2, Hsd17b4, Idh1, Idh2, Ier5l, Ift172, Igf1, Igfbp4,
Inf2, Itgax, Itgb5, Ivns1abp, Jmy, Kif11, Kif20a, Kif21b, Kif23, Klc4, Klf9, Klhl21, Knstrn, Krt80, Ldhb, Lhpp, Lmna, Lrig1, Lrp5, Lrp6, Lrrc27, Lyzl4, Maged1, Man1c1, Man2a2,
Matk, Mettl13, Mettl27, Mfge8, Mfsd6, Mib2, Mical1, Mis18bp1, Mki67, Mrc1, Mtcl2, Mvb12b, Mxd4, Myom1, Naglu, Nap1l1, Nat8l, Nav2, Ncapg, Nek2, Nhsl3, Nipal3, Nme3, Nptx1, Nrp1,
Olfml3, Otulinl, P3h3, Pald1, Pbk, Pcdhgc3, Pck2, Pcp4l1, Pdcd4, Pde1c, Pdgfa, Pdgfb, Pecr, Pfas, Phldb1, Pink1, Pitpnm2, Pla2g15, Plau, Plekhg5, Plk1, Plxdc1, Plxna2, Plxnc1, Plxnd1,
Pnpla7, Pole, Polr3g, Prc1, Pkd1, Ptprs, Rcbtb2, Rhob, Rnf150, Rpl10a-ps1, Rrm2, Rxra, Sesn1, Sgsh, Sgsm2, Shisa9, Sidt2, Slc26a11, Slc39a11, Slc40a1, Sms, Smyd2, Snx21, Snx29, Snx9,
Sort1, Sox4, St8sia4, Stard9, Stmn1, Sulf2, Susd3, Sv2a, Tanc1, Timp2, Tk1, Tmc6, Tmem238, Tmem273, Top2a, Trem2, Treml1, Ttc3, Vat1, Vgll4, Wdr90, Wdr91, Xylt1, Zfp692, Zfyve28

Study: GSE104785
